# LJP007 A549 24H-sutent-10

Organism: Homo sapiens
Source: Enrichr library LINCS L1000 Chem Pert
Set type: genes differentially expressed after treatment with a drug or compound
Resource: https://clue.io/

Up-regulated or higher (34):
ACKR3, ALDOC, ATP6AP1, CDKN1C, CREG1, DUSP4, EBP, FADS1, FADS2, FAM50A, FASN, FDFT1, FDPS, IFITM1, INSIG1, KLF2, LDLR, LPIN1, LSS, ME1, MSMO1, P4HTM, PHLDA2, PHYH, SCAND1,
SCD, SERPINA1, SLC2A6, SQLE, SREBF1, TIPARP, TSC22D3, TST, VAT1

Down-regulated or lower (35):
- A2M (alpha-2-macroglobulin)
- ALDH1A3 (aldehyde dehydrogenase 1 family member A3)
- ANP32E (acidic nuclear phosphoprotein 32 family member E)
- CDC25A (cell division cycle 25A)
- CDK1 (cyclin dependent kinase 1)
- CEP55 (centrosomal protein 55)
- CKS1B (CDC28 protein kinase regulatory subunit 1B)
- COL15A1 (collagen type XV alpha 1 chain)
- DKK1 (dickkopf Wnt signaling pathway inhibitor 1)
- DLGAP5 (DLG associated protein 5)
- DPT (dermatopontin)
- IGF2BP3 (insulin like growth factor 2 mRNA binding protein 3)
- IGL (immunoglobulin lambda locus)
- KCTD12 (potassium channel tetramerization domain containing 12)
- KIF14 (kinesin family member 14)
- KIF20A (kinesin family member 20A)
- KRT5 (keratin 5)
- KRT7 (keratin 7)
- LTF (lactotransferrin)
- MELK (maternal embryonic leucine zipper kinase)
- MGP (matrix Gla protein)
- NCAPG (non-SMC condensin I complex subunit G)
- OIP5 (Opa interacting protein 5)
- PARP2 (poly(ADP-ribose) polymerase 2)
- RAD51AP1 (RAD51 associated protein 1)
- RAD54B (RAD54 homolog B)
- RGS2 (regulator of G protein signaling 2)
- SERPINF1 (serpin family F member 1)
- SHCBP1 (SHC binding and spindle associated 1)
- SPARCL1 (SPARC like 1)
- SPC25 (SPC25 component of NDC80 kinetochore complex)
- STMN1 (stathmin 1)
- TRIP13 (thyroid hormone receptor interactor 13)
- VRK1 (VRK serine/threonine kinase 1)
- WWTR1 (WW domain containing transcription regulator 1)
